Markers Present In Sst Cdk6 GABAergic Neurons PMID26727548
Mus musculus, Enrichr library HDSigDB Mouse 2021

Study: PMID:26727548
Set type: gene signatures collected for Huntington's disease research
Resource: https://www.hdinhd.org/

Genes (10):
- C1qtnf7 (C1q and tumor necrosis factor related protein 7)
- Cartpt (CART prepropeptide)
- Chrna2 (cholinergic receptor nicotinic alpha 2 subunit)
- Efemp1 (epidermal growth factor-containing fibulin-like extracellular matrix protein 1)
- Grm3 (glutamate receptor, metabotropic 3)
- Myh1 (myosin, heavy polypeptide 1, skeletal muscle, adult)
- Myh13 (myosin, heavy polypeptide 13, skeletal muscle)
- Myh4 (myosin, heavy polypeptide 4, skeletal muscle)
- Nr2f2 (nuclear receptor subfamily 2, group F, member 2)
- Syndig1l (synapse differentiation inducing 1 like)
